Gene list: CRCGN015_MCF10A_48H:B08
Species: Homo sapiens
Database: Harmonizome dataset Carcinogenome Chemical Perturbation Carcinogenicity Signatures
Description: (2s)-2-amino-4-(2-aminophenyl)-4-oxobutanoic acid 32.3 um perturbation at 48 h in MCF10A (Carcinogenome)
Set type: small molecule perturbation
Association: gene-small molecule perturbation associations by differential expression of gene following small molecule perturbation
Measurement: gene expression by L1000 assay

Increased expression (8):
TIPARP, IPO13, BMP4, WIF1, PLSCR1, SCRN1, IER3, TIMM22

Decreased expression (9):
MSMO1, AKR7A2, ARPP19, AKR7A3, BIRC2, S100A8, VIM, ANXA3, ZNF184
